Organism: Homo sapiens
Source: BioGRID ORCS
Library: Avana (CRISPRn, knockout, Cas9)
Format: Pool, negative selection
Genes scored: 17670
Analysis: CERES
Hit criterion: Score.2 (FDR) < 0.05
Study: Meyers RM (2017), PMID 29083409

Hits (1922):
YARS1, SMU1, PSMA6, PSMB3, PSMA1, SNRPD1, POLR2J, YRDC, DYNLRB1, PHF5A, CHEK1, POLR2E, PAFAH1B1, SARS1, GINS2, PSMA3, EIF2S1, RAN, UTP4, PSMD7, POLR3A, RPL37, PSMA2, ETF1, WEE1,
PSMD14, SNRNP200, KPNB1, AIRIM, POLR2L, PRPF19, CCT3, TUBB, SF3A1, SS18L2, TRMT112, FARSB, CHAF1B, EEF2, POLR1C, CDK7, ATP6V1F, PSMB5, ATP6V0C, NARS1, NEDD1, CDC16, NUDT21, RABGGTB, LUC7L3,
HNRNPK, POLR3H, MTOR, DBR1, SNAPC1, LSM2, RPS13, VCP, PPWD1, KARS1, MAK16, VPS25, INTS11, SNRPF, PWP2, MASTL, CDC123, PRPF8, POLR2A, SF1, SF3A2, ALG11, DTYMK, TRAPPC3, METTL16,
INTS9, SEC13, CENPN, XAB2, SNU13, DPAGT1, PFDN2, RUVBL1, ATP6V1B2, BUB3, POLD3, SNRPB, SEC61A1, KIF11, RPL19, RPS29, UTP15, NOP58, RRM2, RBM14, SF3B3, TBC1D3C, ESPL1, CARS1, TARDBP,
RCC1, ARL2, CDK1, MED8, ACTR1A, DONSON, TRAPPC1, RPL23, WDR82, MIS18A, SNRPA1, KIF18A, TRNT1, NEDD8, PSMA5, NIP7, RPS6, MTBP, LRR1, RFC3, RPL12, ANKLE2, GUK1, GTF2B, COPB1,
RPS16, RNGTT, CDC45, OSGEP, DDX56, RPL18, TIMM10, PDRG1, PRC1, GGPS1, POLR2B, MYC, SNAPC5, PRELID1, RPL14, CDC23, TXNL4A, CLNS1A, NOP56, SOD1, CIAO1, CDC42, ATP1A1, DDX49, FAU,
URB1, RPL11, ACTL6A, SNRPD2, COPA, WDR18, POLR2I, RPS20, RPLP2, NAA50, EXOSC8, POLR3K, POLR3B, CNOT3, SYS1, RPL4, RRM1, DCTN5, COPB2, UBL5, AURKB, RSL24D1, RABGGTA, AARS1, U2AF1,
SBDS, ANAPC11, ICE2, DDB1, CCT4, UBTF, RAE1, TRAPPC4, PSMA4, DNAJC17, RACK1, PRPF38A, PUF60, RPS11, RPL18A, SDE2, WDR43, SPC24, TOP2A, BIRC5, COPG1, HARS1, LYRM4, PSMB4, POP5,
RFC2, ERH, WDR12, DHDDS, PRMT1, SAE1, PDCD2, SUPT6H, PELP1, CDCA8, DTL, RPS17, XPO1, CIAO3, EIF2B3, BUD31, DDX54, RUVBL2, SRP14, SNRNP25, ELOB, NUP93, RPL24, SMC2, CPSF4,
POLR1A, EIF3CL, SRSF2, RRP12, PCNA, DDX10, MTREX, DDX55, DUT, TARS1, FBL, CSNK2B, ATP6V0B, RPL3, SRSF3, RPS9, NUTF2, TCP1, RAD21, MED11, ISCU, ARIH1, WDR77, ATP2A2, RPL8,
NCAPG, TSR1, TUBGCP2, FGFR1, RPA3, CDIPT, YKT6, RPS15A, PLK1, WDR74, CLP1, SFPQ, NCBP2, ZPR1, DHX37, NACA, RACGAP1, EMC3, PSMG4, HSPA9, MRTO4, CDC27, RPL5, RPL27, BUD23,
EIF1AD, NUP85, CSE1L, RPL32, BRF2, RPA1, RPL17, SCFD1, RPL10A, DYNC1I2, CAPZB, TINF2, GPN1, RNPC3, YJU2, SRP54, PSMA7, NUP43, USP5, PPP1R12A, GTF2A2, NUP133, SRBD1, HAUS1, TIMELESS,
HIRA, RPLP0, SPOUT1, FCF1, GRB2, MED30, ZMAT2, NUF2, ARCN1, TUBG1, CTCF, WDR55, SF3B5, BUB1B, EIF3I, PHB1, MED17, SCAP, EIF4A3, NSF, EIF3A, LSM8, CFAP298, RPAIN, PPP4C,
EIF4A1, PSMD4, SRSF7, DYNC1H1, CHD4, HAUS5, RPTOR, MCM5, NOL10, DHX8, POLR2D, CRCP, ELL, POLR2G, RSL1D1, WDR5, CRNKL1, COPS3, PSMB2, TRPM7, RBBP5, SNRPE, PRIM1, BANF1, RRS1,
COPS5, METTL14, ELP6, SSRP1, BCL2L1, USP36, PSMD13, TOE1, EIF3B, PMPCA, ATP6V1A, IMP4, ITGAV, CKAP5, PSMC3, GAPDH, POLE2, LSM7, TANGO6, THOC7, MED26, MBTPS1, SNRNP27, MCM2, TBC1D3H,
TXN, COG3, CTDP1, RPS25, UTP20, CLTC, NAT10, SLC39A7, CDK9, SNAPC2, POLR2H, RPL27A, HNRNPU, ECT2, TRIAP1, PRELID3B, CHMP6, ALDOA, TRAPPC11, CDC20, SRSF11, MNAT1, ROMO1, POLE, LTO1,
DHX15, PRMT5, RPP21, UBE2M, DHX33, KRR1, RBM22, GEMIN5, ALG14, MED4, TONSL, PRPF6, PPP2R1A, SEC61G, RANGAP1, HYOU1, XRCC6, ANAPC2, ISY1, QARS1, SNRPG, ARMC7, SF3B4, EIF5, WDR3,
RPL9, NFS1, HSPE1, USPL1, GTPBP4, SHQ1, TRRAP, DPH3, EIF3D, GET1, TUT1, ALG2, INTS3, CCNA2, RBM25, DNM2, EAF1, GPN2, SASS6, POLR3F, URM1, GTF2H4, NMD3, SNRPB2, ACTR8,
BYSL, ELP5, PRPF31, RPS28, EIF3G, ABCE1, TAMM41, EMC1, RPL7A, WDR7, PABPC1, RPL23A, PES1, INTS1, IARS1, NUP205, MCM4, TOP3A, SSU72, SMG1, EIF2B2, UNC50, TNPO3, PHB2, NUS1,
NOP10, CPSF3, PAM16, PSMB6, NOC3L, WARS1, RPS3, PSMB7, ATP6V1G1, TTC27, SNRNP35, RPL7, AFG2B, FOXD4, GPN3, CENPK, GNB1L, ELP3, NDC80, HSPA5, MCM7, SMC3, TOMM22, GINS1, SNW1,
LSM3, CSTF1, MMS22L, PCBP2, PLK4, CDC5L, LETM1, ALG1, CPSF2, VARS1, LSM6, RAD9A, PMPCB, WDR73, SACM1L, CCT2, RTCB, SGO1, SLC7A6OS, POLR2C, HNRNPC, EXOSC6, BANP, RPS24, PPAN,
ATL2, PKMYT1, RPL15, SNAPC3, ZMAT5, NIFK, GTF2E1, POLR1B, TBCD, CDT1, ORC6, PSMC6, U2AF2, SRRM1, CENATAC, INTS14, NELFB, SNRPC, RBM48, PRPF38B, SBNO1, MCM6, RPL38, MVK, BORA,
NRBP1, DDX42, GINS4, COPZ1, TRAPPC5, VHL, ADSL, ZCRB1, INCENP, TMA16, CRKL, SAP18, INTS4, POLA2, RPS18, SPC25, DDX41, CHORDC1, DAD1, EPRS1, CHMP5, RPP25L, PGS1, GMPS, TIMM9,
PAK1IP1, RPS8, GMPPB, EXOSC4, MFN2, PSMD6, MARS1, CHCHD4, RPF2, RPL13, SUGT1, MED6, PDCD11, BRIX1, NAE1, CHERP, CNIH4, NDOR1, CDC37, ACTR2, PSMG1, SLC35B2, PFDN6, RFT1, IARS2,
GET3, GNL2, PPP1R7, RPN1, PSMG2, IMP3, ANAPC4, CENPW, NOL9, RPL37A, TAF1C, CPSF1, WDR75, RPL35, COPS6, DNAJC11, NOL6, MED22, WDHD1, FERMT2, RPS19, TLN1, CDCA5, XRN2, RPS27A,
RRN3, GARS1, PTK2, PPP1R2, INTS5, PCID2, CWC22, COPE, RPP30, CHAF1A, RMP64, CHMP2A, SENP6, VPS54, NOC4L, TEN1, PSMD2, KIF23, RTTN, VPS51, MVD, C19orf25, MMS19, TBCB, ZNF830,
MDN1, METTL3, SRP68, RPAP2, GTF3A, EEF1A1, RIC1, CTU2, DDOST, CDC7, PPP1R10, TIMM44, PABPN1, TBL3, TRAPPC8, H3C15, RPL31, SRSF1, OIP5, ZNF492, RBM39, DHPS, NUBP2, NCKAP1, ECD,
HEATR1, PPIE, NVL, EIF3E, NUP160, WNK1, UBA2, EXOSC5, GSPT1, POLR2F, TIMM13, TMEM258, UFD1, NSA2, SLC7A5, LSM4, CIAO2B, RPP40, CINP, CCT8, TAF6, RPS12, RFC5, NOL12, NOP16,
DCTN6, MED7, RPS2, BMS1, CDC6, TPR, AHCTF1, ZNHIT2, EIF3M, CIAPIN1, UBA3, RPS14, ALG8, SNF8, AURKA, NCBP1, ST20-MTHFS, DR1, ILF2, GRPEL1, PGD, VMA22, NOB1, RBM8A, ELP1,
PREB, DDX18, THG1L, PSMC5, PYROXD1, GTF2E2, RPL36, RPL26, MED19, PRPF4, YARS2, LENG8, ARPC4, PSMG3, MOCS3, SKA3, HNRNPH1, POLD1, LSG1, GINS3, MIS18BP1, ATR, ANAPC1, UTP3, PSMB1,
EXOSC10, MAT2A, RPP14, GEMIN6, FNTB, AK6, ESS2, WBP11, SMC4, BRAT1, PSMD3, CCNK, KAT8, TSEN2, CDH2, COPS8, THOC5, NLE1, DARS1, GOSR2, ZBTB35, TMED7, PSMC2, RBBP4, FAM25G,
PTPN23, IPO13, RIOK1, ZBTB11, ZNHIT3, SNAPC4, SNRNP70, VMP1, TUBA1C, SF3B2, VMA12, COG6, CERS2, EMC7, STX5, SAP30BP, TFRC, UBE2I, EBNA1BP2, AQR, NCAPD3, TOMM40, RBBP6, PMM2, RPLP1,
PPP2R3C, SRP72, SF3A3, ELAC2, TTI1, SMC6, RPS15, SRSF10, ACTR10, MZT1, POLR3C, NUP98, TSPYL5, NAA15, POP7, HSPE1-MOB4, PLA2G10, UPF2, PTPMT1, MAD2L1, HMGCS1, NHP2, PIK3C3, DCTN2, TTI2,
RPS23, SRFBP1, NAPA, RMI1, PMF1, DCTN3, PCBP1, PTPN11, RBBP8, TUBGCP5, RRP1, RAC1, TEDC1, PPRC1, RTF2, THAP1, ZNF207, DDX51, HSPD1, LSM5, NSMCE1, PSMD1, ACTB, DDX59, PPA1,
BOP1, SNRPD3, IK, CACTIN, NOP2, CEP43, AFG3L2, COPS4, RPA2, CDC40, FARSA, POLR1E, BRF1, C3orf38, STIL, MIS12, SART1, RPAP1, TELO2, GTF2H2C, DDX47, ARFRP1, NRDE2, KMT2D, EIF5A,
COG7, EFTUD2, NUDC, TAF1B, ILF3, NOP9, RPS7, ARHGEF7, SUGP1, CRLS1, PKM, ITGB5, ZC3H8, YY1, WWTR1, SEH1L, MED18, RNPS1, PSMD11, VPS41, NCAPH2, UBAP1, MED9, EIF3F, NHLRC2,
TUBGCP3, CMTR1, PSMC1, RPF1, POLR3E, SUPT16H, TXNL4B, LONP1, COG2, TP53RK, POLR3D, SMNDC1, IPO7, CMPK1, SCD, COG4, EIF6, CCNH, SF3B6, TERF2, PDPK1, NDE1, TICRR, CDK4, CCDC86,
DDX24, TIPIN, CUL1, SART3, MCM3AP, EEF1G, DRAP1, ATP6V1E1, DDX6, PLRG1, EXOSC2, DCAF15, OST4, TSG101, VPS28, PPP6C, RPL34, DMAP1, SF3B1, NPLOC4, UBALD1, NRF1, POLR1F, DDX20, EIF2B1,
KRI1, TAF7, MYBBP1A, YAE1, FOXK1, GPS1, GTF2A1, PAXIP1, INTS15, SMG6, UBE2N, SPDL1, BTAF1, GTF2H2, POLR2K, HAUS4, PTAR1, FNDC3B, RPAP3, URB2, HINFP, RIOK2, DNAAF10, DIS3, ATXN7L3,
GFER, SETD1A, DDX23, RBM19, RHEB, MGAT1, TMEM165, RBM28, HAUS6, CCAR1, SPTSSA, PCF11, SNUPN, ATP5F1D, SLC2A1, UTP18, NOP14, UXS1, RARS1, TPI1, RPL17-C18orf32, PPIL4, LTV1, MAU2, RANBP2,
SYMPK, CTNNBL1, SUPT5H, TRA2B, MPHOSPH10, ESF1, TBCC, CCT6A, XYLT2, ABCF1, ELMO2, GEMIN4, POLR1H, PCYT1A, UBE2L3, UQCRH, LARS1, HNRNPL, GTF3C2, NUBP1, VPS13D, TUBGCP4, TMED10, SMN2, SKP1,
HYPK, NAA20, THOC1, EXOSC7, VPS4B, POLD2, ZW10, AP2M1, DDX11, KTI12, PI4KA, GTF2F2, TGS1, SMC5, TOMM20, EFL1, PGM3, GPHRA, GBF1, UPF1, DSN1, KRABD5, EP400, RCL1, EIF4G2,
STN1, CEBPZ, HEMK2, PAGR1, TAF2, PPP1R11, RPS3A, LINC03124, IMPDH2, CUL2, JAZF1, TRMT5, HNRNPM, STX18, PPARGC1B, HJURP, NFRKB, WDR70, SMARCA5, RBMXL1, GJA3, SLC39A9, INTS10, ELP2, PAXBP1,
GET4, SON, FMC1-LUC7L2, EIF4E, HAUS3, NDUFAB1, AKIRIN2, KANSL3, MAD2L2, GTF2H1, UTP11, TTK, ACIN1, NFE2L2, SPTLC2, TPX2, ANAPC13, DDX27, TTC4, CDK11A, DOHH, CHMP4B, EIF4G1, MCM3, NKAPD1,
MED20, POP1, NUP107, SRP9, USP7, MEPCE, RAD17, RPN2, TSEN54, NCAPG2, CDC73, GRWD1, DDX5, NPAT, VPS52, COG1, ORC5, RGPD6, POTEG, EXOSC3, BUD13, CFLAR, HDAC3, TBCA, RNMT,
MRE11, NCAPH, SAMM50, CAB39, PSMC4, YJU2B, SPRTN, SQSTM1, VEZT, KRAS, UGP2, CERT1, AQP7, TMED2, NCAPD2, MCMBP, NXF1, ARGLU1, CENPA, PGAM1, TTF2, PMVK, CNOT1, AP2S1, PI4KB,
DPM2, GGTLC2, NFYC, TADA1, GTF3C6, COASY, NAA35, SPCS2, SLU7, CWC27, OR1J1, VIRMA, GNL3, CLSPN, SYF2, H2BC11, NBAS, CENPT, OR5K2, FDXR, AHCY, NOL7, DNAJA3, NSMCE2, SNIP1,
HSD17B12, ILK, PPIL2, CEP131, EXOC5, GTF3C4, TOPBP1, PSMD12, CCT5, PAF1, RER1, SEM1, XPO5, ANLN, TMX2, MYH9, BTF3, TRAPPC13, NUP88, NELFA, NUP214, RPL7L1, BCLAF1, ETFB, DCTN4,
GABPB1, IFITM2, ZC3H18, SHOC2, NUP35, HSP90B1, ANAPC5, ZNF559, RRP7A, KIN, BNIP1, NUP155, ORC3, SLC7A8, ATRIP, MED25, CFAP20, TAF6L, TFIP11, CCDC174, CCND1, ASF1A, SKIC8, HAUS8, NUCLEOLIN,
INTS8, TUBD1, ACTR6, COG8, VPS35, UBA52, DHX36, KNL1, CFD, EEF2KMT, 729574, TSC22D2, LRRC37A3, PFN1, SURF6, GTF3C5, ATP6V1C1, ATP6V1H, RPS5, ZFP90, RPS21, EIF2B4, UBA5, CWF19L2, INTS7,
OR2T3, WDR25, RGP1, DICER1, CCT7, NOL11, NOL8, GTF2F1, RBM18, COIL, PPP1CB, LIMS1, DNAJC8, DENR, METAP2, PRPF40A, RFC4, ATF4, ZBTB17, ACO2, MFAP1, HGS, PRPF3, EXT2, EMC6,
NR2C2AP, ADAT2, H2BC13, AFG2A, SEC16A, MARCHF6, SLC35B1, HUS1, CSTF3, TEX10, SFSWAP, ANAPC10, EIPR1, NBEAL1, SPRING1, PWP1, TPRKB, SRCAP, ZSCAN20, SUPT7L, FAM32A, MYADM, SAMD4B, IPO11, PKN2,
BUB1, ALG6, NOPCHAP1, ATP5F1E, USP8, TPT1, HMGN2, SPCS3, LAMTOR2, ARRB1, IPO9, PRDM10, UFL1, EPN3, NPIPA1, RTRAF, MED21, DYNLL1, METTL1, C9orf78, TEDC2, GTF3C1, SDAD1, C19orf53, CHGA,
AHCYL1, RPIA, NELFCD, USP39, SEC63, LIN52, H2BC14, XRCC5, BRK1, OGDH, MRPL21, POT1, STRN, UBE2G2, OTOP1, WDR83, INO80, CYFIP1, SERBP1, PNN, UBR4, BARD1, KDSR, INTS13, ALG1L1P,
FDPS, ZNHIT6, TP53BP2, SRRM2, CNN2, INTS2, PFDN1, HECTD1, GOLGA6A, ZNF253, TTC1, ZNG1B, NOLC1, EXOSC1, AGAP6, ADAT3, YEATS4, SUCO, PFAS, CTDNEP1, PSME1, KAT5, FBXO5, DHX16, RAD51,
FAM86B1, ZNF317, DDX21, TRMT61A, TIMM29, EIF2B5, SREBF1, NDST1, RPL6, PIK3R4, CEP192, CHCHD1, PLEKHG3, EMC2, RBAK-RBAKDN, SEMA4B, ACSL3, OR4F4, CTC1, AP1M1, IFITM3, NUP54, HMGCR, TBP, PPAN-P2RY11,
CENPE, EMC4, FTSJ3, VPS33A, KRTAP5-7, TMED8, LCE1C, DCLRE1B, H2BC4, PPP1R8, PTPA, GALP, VPS29, DYNC1LI2, BRCA1, SLC3A2, BRCA2, SCAF1, DOLK, SUPV3L1, EWSR1, SDC1, FIP1L1, SMG5, OSTC,
INS, ALYREF, OR1E2, KCTD10, BCAR1, UTP23, DHX35, ELOVL1, WTAP, RPP38, ZCCHC9, TOP1, PARD6B, AIDA, TOMM70, LAMTOR1, ORC1, ELP4, ADSS2, DDX39B, TUBGCP6, SDHD, MSTO1, LSM12, DHX9,
MRPS21, FNBP4, ID2, ZNF335, ZC3H13, NAF1, NUMA1, EIF3H, OR7D4, TAF10, RNF8, ZNF254, SRP19, AAMP, MRPL33, FXN, U2SURP, EXT1, C1QTNF4, CTR9, PSMD8, RBM17, SEC61B, DHFR, HSCB,
TBCE, ERCC2, RNF5, NSMCE3, COG5, KRT10, PPP2CA, NOP53, PXN, GEMIN7, MCL1, TAF5, RNF4, CENPH, UCHL5, DOLPP1, TUBB8, SSB, AMD1, MTPAP, SYT1, SNRNP48, UBE2S, MRGBP, LIN9,
NFYB, SUPT3H, EXOC3, UTP6, TAF8, CPSF6, ASH2L, SPATA31A6, STT3A, POGZ, LSM10, MED10, FRS2, PISD, DIMT1, GLE1, RPL30, RRP15, MOG, PHAX, TUBE1, ATP5MF, FGF10, RPSA, ICMT,
SRF, NPM1, TMEM184A, RPL41, BRD4, NAA25, ARPC3, GCN1, SRD5A3, TNS3, C1D, GABPA, B3GALT6, LAMTOR3, NBPF3, RPL35A, NOM1, H3-3A, ZNF816-ZNF321P, GTF3C3, OR8D1, LSP1, TAF1A, MAP3K7, MAGOH,
GTF2H3, MRPL45, PPAT, RBM4, ANKRD49, MED28, MARS2, PDCD7, ERCC3, LSM11, NUP62, TBC1D3B, TSLIG1, SSR2, MRPL43, WSCD2, ACTR3, DDX46, VPS16, TRAIP, DDX1, VPS18, CAMLG, VPS37A, RPS27,
NUP153, DHX38, HAMP, OR1D2, NSL1, DLST, DSCR4, DLG1, ZEB1, CHMP1A, EIF5B, JUN, VPS36, HLA-C, COPS2, NUP58, WASF2, CCNB1, KCNC3, PIGH, RUMY2, SEC62, SCNM1, FAF2, KRTAP4-2,
PELO, GLMN, RANBP3, DNAJC9, MED29, CSNK1A1, NDC1, RAB10, GPR17, EDAR, MTCH2, DNTTIP2, GSDMA, PDE4DIP, ARPC2, RPS19BP1, E4F1, RAB1A, UBR5, EXOC1, RPE, CDYL, TERF1, EGLN2, MED27,
ST20, THOC3, CABIN1, IFT70A, AATF, SPAG9, KLC2, CHMP3, RTEL1, CYB5B, UBC, MED1, PDCD6, ITGB7, SDHAF2, DDX19A, USH1G, RINT1, SAP130, B3GAT3, LURAP1L, HS2ST1, ORC4, TARS2, MED16,
MRPL27, SRPRB, RNF14, SRPRA, PNPT1, RAB6A, HSF1, H2AX, YEATS2, CFDP1, CHMP7, TAF12, CCDC9, TMEM41B, PAICS, CMKLR1, PRP4K, EIF4B, PDCD5, SUMO2, USE1, TMSB10, TRPV3, ARHGAP1, ATXN10,
ZNG1C, SPTLC1, HSPA14, ARF3, H3C13, TIMM22, TFPT, PDCD6IP, TUBA1B, SLC10A7, CBX1, BTF3L4, PPY, NPIPB5, PFDN5, TPP2, CACNB3, TM9SF2, STAT5A, H2BC6, GAK, TICAM2, ICE1, JTB, DDX19B,
COX7C, DDX52, MRPL34, QKI, LPA, CHD8, NUMBL, LAMTOR4, CTU1, SOD2, CCDC59, EXOSC9, INO80B, H2AC4, MINDY2, MEAF6, HOXD13, RRP36, MLX, THAP11, TAF1D, UGCG, PPIA, WDR4, RBM42,
CENPC, OLFML3, TRAPPC2L, PDCL, DEK, HEATR3, SLC4A7, TMEM82, MRPL12, ZFP69B, FEN1, STT3B, FHIP2A, PFDN4, PIGV, PPIAL4G, ZNF763, TIMCC, TRMT6, LTB4R2, NPIPA5, BCAS2, H2AC13, RPL36AL, COX5A,
MRPL28, TADA3, EXOC8, RABIF, SCAF4, MRPL55, OR8A1, YTHDF2, AASDHPPT, YBX1, ZNF284, EIF1, MSL1, CREBBP, PC, CENPS, ZNF574, E2F6, UBXN4, DPM3, POMP, OR2M3, SLC39A10, ZNF382, NUCB1,
SLC35G6, NFKBIB, RAD51D, RBX1, MRPL10, AARS2, SRRT, CD2BP2, IPO5, MRPL38, SPDYE1, CLDND1, ATP5F1B, MRPL16, OR6F1, TSEN34, EXOC4, GSTT2B, YAP1, XRCC3, DPM1, SIN3A, RPL13A, EARS2, GANAB,
DNAJC13, OSBP, KATNB1, OR7A17, SSR3, MRPL57, OGFR, HSPA13, ABT1, MRPL39, OR11H1, SP2, ZNF468, PLEKHN1, PABPN1L, PNKP, ACD, ASB4, NOTCH2NLA, USF2, MRPS23, EEF1B2, PSG8, BCL2L2, SPNS1,
PNO1, FLII, AVL9, RBM27, NUDCD3, PARD3, UTP25, BDP1, MRPL53, KAT7, SLC25A10, B4GALT7, OR4K1, H2AC12, CHTF8, SRSF6, CNOT2, ARL4D, DPY19L2, DNLZ, GPR6, UBE2D3, NOC2L, IHO1, CEBPE,
GFM1, ATP5F1C, OR7A10, KIF18B, PARN, DHX29, WDR36, SREBF2, CORO7-PAM16, FLOT1, PALB2, SLC35C1, TUBA1A, PPP1CA, GYS1, MRPL49, IYD, BET1, MKNK1, PTCD3, IGSF3, CDC26, UFSP2, CYS1, APC,
TSFM, KLHL11, STON1-GTF2A1L, WDR46, SETD2, VCL, GGNBP2, FNTA, PRPF39, GPX5, WBP1L, NUFIP1, SINHCAF, PGRMC2, VARS2, TLCD1, GEMIN2, PYM1, NFKBIE, EIF3L, TSR3, PRKCI, SPAG5, CHKA, RAB1B,
PPM1E, TBC1D28, ZNF442, NBPF11, TOX4, NPB, CPAP, KIF14, KANSL2, RRP9, DCTN1, STEAP3, HEXIM1, CYCS, RANBP1, EXOC2, COX6C, BLTP2, CPOX, POTEI, PPP4R2, RBM23

Screen: Cell-essential genes in Li-7
To identify gene hits at an FDR < 0.05, ORCS estimated FDRs for the CERES Avana dataset using customized gold-standard positive and negative sets of genes. The custom positive set included genes essential in at least 90% of cell lines in both the CERES Avana dataset (PMID:29083409) and the 10 lines included in Bertomeu et al. (PMID:29038160). The custom negative set included genes essential in zero cell lines from one of the two datasets and in <=10% of the other dataset.
Cells: Li-7 (Hepatocellular Carcinoma)
Setup: Timecourse, 21 Days
Phenotype: cell proliferation
